Perturbed factor: Lhx8 (DataSet_11_069)
Organism: Mus musculus
Source: KnockTF
Method: differential expression after knockdown or knockout of a transcription factor or cofactor; direction is not given

Most changed genes, in the source's order (500):
Zp3, Nlrp14, Gdf9, Oas1d, Oosp1, E330034G19Rik, Padi6, Bmp15, Fbxw15, Gbx2, Zp1, Omt2a, Ccno, Cpsf4l, Khdc1c, Pnpla3, Nlrp5, Tcl1, Dppa3, Rfpl4, Mos, Npm2, Bcl2l10, Oas1e, Elavl2,
Omt2b, Rhpn2, Trp63, Slc45a3, Miox, Xdh, Mtmr14, Unc13c, Map3k6, Dnmt1, Mphosph6, Gdpd1, Klf17, Sp140l2, Iqcf5, Vil1, Btg4, Lypd3, Nlrp4g, Pla2g4c, Plcg2, Uchl1, Adss, Cd164l2, Cds1,
Figla, Oas1c, Sct, Stk36, Cenpn, Chst8, Gja4, Fetub, Pdzk1, Nsf, Slc38a8, Sall4, Kif4, Trim61, Tmem108, Ippk, Eif4e1b, Med27, Wdr76, Rspo2, Pou5f1, Birc5, Fbxw13, Mocos, Ybx2,
Akap12, Obox5, Aurka, Lhx8, Pramel52-ps, Fgf8, Lsm14b, Ell3, 4930550C14Rik, Ube2q2l, Slc18a2, Zfp296, Umodl1, Hey1, Rnf114, Tiam1, Pcgf6, Prc1, Tle6, Rfx2, E2f5, Ptges, Nanos1, Dclk2, Cpeb1,
Nptx2, Dbf4, Itpk1, Gmds, Fst, Pla1a, Parl, Nlrp9a, Tcl1b3, Arhgef16, Syt16, Evx1, Pla2g4f, Rab3d, Dtx2, Cables1, Gyg1, Mvp, Setd4, Uhrf1, Nlrp4a, Esco2, Ccnb1, Nudt5, Slc6a9,
Nrg4, E2f1, Nr5a2, Cpeb3, Tex14, Mtss1, Kif2c, AU015836, Mcm10, Spsb1, Mnd1, Mad2l1, Enc1, Krt79, Fbxw16, Sap30, Nap1l5, Gng13, Stard4, Spsb4, Mbl2, Ppp1r10, Cep78, D030018L15Rik, Tbc1d15,
Mras, Slc25a15, H2-D1, Satl1, Piwil2, Ly6a, Dpysl5, Aspm, Ctps1, Zfp57, Kpna2, Zfp473, Clspn, Uck2, Insig1, Ncaph, Yju2b, 1700067K01Rik, Med14, Dhh, Zc3h6, Tdrkh, Gch1, Pfdn4, Plk1,
Cnnm2, Ddhd1, Pgs1, Csnk1e, Zfp750, Hirip3, Skap2, Rab27a, Otx1, Kntc1, Ly6g6e, Srpk1, Inhba, G3bp2, Pdlim1, Obox1, Siah1b, Amh, Mat2b, Gspt2, Nrarp, Synm, Tle4, Sh3gl2, Dner,
Incenp, Slc4a1ap, Smc1b, Arg2, Klhl21, Ezh2, Ccdc92, Spin1, Wbp11, Pigf, F8a, Cdca5, Hsd17b1, Trim71, Sec11c, Serpine2, Cdt1, Gfer, Znrf2, Top2a, Mcph1, Lsm3, Bbs4, Ttc9c, Hspd1,
Ano4, Adora2b, Efcab6, Rnf168, Dnajb6, Gdnf, Cobll1, Plac8, Cmklr2, Atp6v1d, Tdrd9, Jakmip1, Kif23, Apoa1, Farsb, Cdv3, Pabpc4, Wfdc2, Blm, Dicer1, Cdca8, Elac2, Clip4, Atg5, Dsn1,
Tmem97, Phf3, Tulp4, Aig1, Pcgf1, Krt36, Troap, Cyp19a1, Sf3a1, Txndc2, Kctd3, Fbxo28, Slc39a6, Csrnp2, Ttc1, Nusap1, Paox, G6pdx, Ranbp9, Cox10, Dusp14, Ung, Tmem14c, C1qbp, Mid1ip1,
Hmgb2, Mapk1ip1, Prr7, Brf2, Rbm38, Cdca2, Ltv1, Snx11, Hnrnpf, Osgin1, Nlrp9c, Cdr2, Cdo1, Ribc1, Smn1, Ddx25, Eif4enif1, Dctd, Insm1, Osbpl6, Sec23a, Rrp12, Scamp1, Sohlh1, Bmi1,
Tdrd3, Ccdc68, Hnrnpa2b1, Eef1e1, Rbpms2, Skp2, Sh3bp2, Akt3, Igf2bp3, Sqle, Rpa1, Dcpp1, Ap3b2, Ninj2, Nasp, Ptpn18, Paip2b, Cd177, Rufy1, Nedd9, Fa2h, Jazf1, Foxo1, Ndc80, Pdxp,
Fignl1, Fen1, Tpx2, Dbndd1, Lrrc28, Riok1, Tmem184a, Eif2b1, Rb1, Ppa1, Rnf8, Pfn1, E2f2, Cmas, Nup58, Ssx2ip, Ubap2, Kif22, Hmga1, Atp6v1c1, Asz1, Eif4e3, Mybl2, Med26, Ldhc,
Kras, Timm9, Chd7, Rock1, Camk2b, Lrp11, Phospho2, Wwc2, Aaas, Pop5, Cebpb, Cyp4f39, Klhl8, Ralbp1, Tpd52, Rhoq, Gls, Kdelr2, Hsp90aa1, Stau2, Pdia4, Lsm2, Tubb2b, Inha, Usp16,
Prkar2b, Socs2, Lama2, Nup43, Tgoln1, Wnk2, Rhobtb3, Pcgf5, Myo5c, Cenpm, Arpc5l, Gsto1, Pno1, Dis3l, Gm5, Mipep, Ipo5, Bub1b, Gas2l3, Srm, Sap130, Siah2, Psmc3ip, Kcnk1, Gna14,
Mapk6, Rab3a, Zc3h14, Gdap1, Ppp1cb, Cpne9, Asb8, Esr2, Gkap1, Nudt7, Nol8, Pacrg, Eif5a, Mcm2, Tdrd12, Med30, Ttc27, Gpn2, 1810055G02Rik, Zcchc8, Dcp1a, Pdcd2l, Uchl3, Stat3, Cldn4,
Ccnyl1, Rars1, Gtf2f2, Bnc1, Reln, Sh3kbp1, Dynll1, Masp1, Usp39, Ypel5, Xlr4a, Tmem201, Ccdc86, Slc27a2, Kif21a, Chaf1a, Pold3, Itgav, Alg10, Atad1, Phtf2, Grsf1, Slc7a8, Steap2, Fshr,
Epc1, Camk2n2, Qtgal, Abcf3, Psenen, Caprin1, Csde1, Tcl1b2, Gclm, Spc25, Rps27a, Mcm7, Golga3, Nup160, Smug1, Nrn1l, Cnot6l, Fmnl3, Bcl7a, Etaa1, Ica1, Tmpo, Krt84, Tor1a, Uvrag,
Wdr5, Mlycd, Cox18, Noc4l, Rnaseh2b, Tpmt, Ak2, Strbp, Ube2q2, Mrpl24, D030056L22Rik, Aurkb, Gdpd3, Appl1, Mdfic, Vdac3, H2-K1, Rnf170, Slco3a1, Ttc7b, Ccdc117, Eif5, Igf2bp2, Bbx, Nup210
